# CPC007 VCAP 6H-propentofylline-10.0

Organism: Homo sapiens
Source: Enrichr library LINCS L1000 Chem Pert
Set type: genes differentially expressed after treatment with a drug or compound
Resource: https://clue.io/

Up-regulated or higher (31):
- ACAA2 (acetyl-CoA acyltransferase 2)
- BNIP3 (BCL2 interacting protein 3)
- COCH (cochlin)
- CTBP2 (C-terminal binding protein 2)
- DCAF11 (DDB1 and CUL4 associated factor 11)
- DCSTAMP (dendrocyte expressed seven transmembrane protein)
- HSPG2 (heparan sulfate proteoglycan 2)
- IGHMBP2 (immunoglobulin mu DNA binding protein 2)
- IL12A (interleukin 12A)
- IL22RA1 (interleukin 22 receptor subunit alpha 1)
- ITGA2B (integrin subunit alpha 2b)
- KIAA0509
- NOX1 (NADPH oxidase 1)
- NPEPL1 (aminopeptidase like 1)
- OR10J1 (olfactory receptor family 10 subfamily J member 1)
- PKLR (pyruvate kinase L/R)
- PPIA (peptidylprolyl isomerase A)
- PRAMEF11 (PRAME family member 11)
- PRAMEF12 (PRAME family member 12)
- PSORS1C2 (psoriasis susceptibility 1 candidate 2)
- PTPN21 (protein tyrosine phosphatase non-receptor type 21)
- RPA1 (replication protein A1)
- SNX7 (sorting nexin 7)
- TBC1D1 (TBC1 domain family member 1)
- TCF3 (transcription factor 3)
- TRPM3 (transient receptor potential cation channel subfamily M member 3)
- WNT7A (Wnt family member 7A)
- WSB2 (WD repeat and SOCS box containing 2)
- YRDC (yrdC N6-threonylcarbamoyltransferase domain containing)
- ZNF148 (zinc finger protein 148)
- ZNF512B (zinc finger protein 512B)

Down-regulated or lower (12):
- ADGRB3 (adhesion G protein-coupled receptor B3)
- AKT3 (AKT serine/threonine kinase 3)
- ARL4C (ARF like GTPase 4C)
- ATG9A (autophagy related 9A)
- BAHD1 (bromo adjacent homology domain containing 1)
- CACNB1 (calcium voltage-gated channel auxiliary subunit beta 1)
- CCDC81 (coiled-coil domain containing 81)
- DNAI2 (dynein axonemal intermediate chain 2)
- EFCAB11 (EF-hand calcium binding domain 11)
- EPAS1 (endothelial PAS domain protein 1)
- HADHB (hydroxyacyl-CoA dehydrogenase trifunctional multienzyme complex subunit beta)
- NMT1 (N-myristoyltransferase 1)
